Gene list: GPR25
Species: Homo sapiens
Database: Enrichr library LINCS L1000 CRISPR KO Consensus Sigs
Set type: genes differentially expressed after knockdown, knockout, mutation or overexpression of the named gene
Resource: https://maayanlab.cloud/sigcom-lincs/#/Download

Up-regulated or higher (245):
ACOT13, ACTN1, ADD3, ADM, ALCAM, ALDH8A1, ALOX5AP, AMOTL2, ANKRD11, ANXA3, ANXA4, AP1M2, APOBEC3B, ARG1, ARL6IP5, ASCL1, ASS1, ATF3, ATP6V0E1, ATP6V1G1, ATP8B4, BASP1, BAX, BBOX1, BCL2A1,
BEX3, BMP2, BMP7, BPI, BTG2, CA12, CA2, CALML5, CAMP, CAP1, CAPG, CAPN3, CCDC47, CCNC, CD9, CDA, CDKN1A, CDS2, CDV3, CEACAM8, CGA, CHD7, CLC, CLDN3, CLIC3,
CLIC5, CNIH4, COBLL1, COL4A3, CRISP3, CRK, CRYAB, CSTB, CTSD, CTSV, CXCL13, CXCL9, CYBA, DAPK1, DDX6, DEFA4, DEPTOR, DHRS2, DNAJA3, DSP, DUSP4, EAF2, EDN1, ELANE, ERGIC2,
EVI2A, EZR, FABP7, FAIM, FAM107A, FAM120A, FCN1, FNDC3B, FOLR1, FOLR3, FOXG1, FPR1, FTH1, GAB2, GADD45A, GALNT1, GALNT14, GGT1, GPR137B, GPRC5A, GPX3, GSK3B, GSTZ1, HAVCR1, HBD,
HERPUD1, HEXB, HMOX1, HSP90AA1, HSPA1A, HSPB1, HTATIP2, HTRA1, IFNAR1, IL32, IPO7, KCNJ15, KCNK12, KIF5B, KLF5, KLK5, KRCC1, KRT14, KRT23, KRT7, LAPTM4A, LAPTM4B, LCN2, LIMCH1, LTF,
LXN, MAP1LC3B, MAP7, MBP, MET, MFAP3L, MGAM, MICAL2, MLLT3, MMP8, MMP9, MNAT1, MOAP1, MPO, MS4A3, MSLN, NCDN, NNMT, NOTCH1, NPC1, NRCAM, NSA2, OSBPL11, OXR1, PADI4,
PAQR6, PARD3, PDIA3, PDZK1IP1, PELI1, PERP, PGLYRP1, PHYH, PIGP, PLAAT3, PLIN2, PMP2, PODXL, POU2AF1, PPA1, PPBP, PRG2, PRTN3, PSAP, PTER, PTK2B, PTP4A1, PTPN3, PTTG1IP, PTX3,
PYGB, QPCT, RAB29, RAD23B, RALA, RAP2A, RBM34, RETREG1, RFTN1, RGS1, RHOB, RHOF, RIDA, RIPK4, RIT1, RNASE2, RNASE3, RND3, RRAGC, S100A12, S100A8, S100A9, S100P, SAMSN1, SCGB2A1,
SCYL3, SEL1L3, SERPINB2, SERPINB5, SGK1, SH3YL1, SIK1, SLC15A2, SLC17A3, SLC26A2, SLC2A5, SLC31A2, SLC38A1, SLPI, SQSTM1, SRD5A1, STXBP2, SWAP70, TACSTD2, TALDO1, THEMIS2, TIMM22, TIPARP, TNFRSF17, TNFSF4,
TNNC1, TPD52, TPD52L1, TPM4, TRAPPC3, TRAPPC6A, TRIM44, TRIP6, TSPO, VAMP8, VCAM1, VNN1, WASHC4, WIPI1, WWC1, ZBED2, ZIC1, ZNF195, ZNF281, ZNF91

Down-regulated or lower (250):
A2M, ABCC3, ACKR1, ACOT7, ACTA2, ACTG2, ADAMTS5, ADH1B, ADH1C, ADO, AGR2, AGTR1, AKR1C1, AKR1C2, ALDH1A1, ALDH1A2, ALDH1A3, ANG, ANPEP, ANXA5, AOC3, APLP2, APOD, ASPN, ATXN1,
BAG2, BMP4, C1QTNF3, C1R, C7, CADPS2, CASP2, CCL11, CCL13, CD1C, CD209, CD302, CD36, CD99, CDC45, CDKN2C, CEACAM5, CES1, CFD, CFH, CH25H, CHN1, CHN2, CHRDL1, CNN1,
COG7, COL14A1, COL15A1, COL1A1, COL1A2, COL3A1, COL4A5, COL4A6, COL5A2, COL6A1, COL6A3, COLEC12, CPQ, CREB3L1, CST3, CTNNB1, CTSC, DAXX, DES, DHRS11, DIPK1A, DLK1, DNPEP, DPT, DPYD,
DYNC2H1, EFEMP1, EGR2, ENPP2, FABP4, FABP5, FASN, FAT4, FBLN1, FGF13, FILIP1L, FKBP5, FMOD, FOXF1, FRZB, GAS1, GDE1, GLT8D2, GOLGA8A, GREM1, GSN, GSTT1, GYPC, HAT1, HDAC1,
HEPH, HIC2, HMGB2, HMGB3, HOXB2, HOXC6, HSD11B1, IFI44L, IGF1, IGFBP5, IL1R1, IRS1, ITGA4, JADE2, KANK2, KCNJ2, KDM5D, LAMA4, LAP3, LDB2, LHFPL6, LMOD1, LRIG1, LRP1, LYZ,
MAB21L2, MAOA, MAP2K6, MATN2, MDK, MEIS1, MEIS2, MFAP4, MGP, MMP3, MOXD1, MSANTD2, MT1E, MX1, MX2, MYH11, NAAA, NAV3, NBEA, NDN, NELL2, NES, NID1, NMU, NR2F1,
NRP1, NTS, NUSAP1, OAS2, OGFOD3, OGN, OLFML3, OPHN1, OSR2, PBX1, PCGF2, PCOLCE, PCSK5, PDGFD, PDGFRA, PDGFRL, PDZRN3, PEG3, PER2, PGC, PLA2G2A, PLAT, PLN, POLE2, PRDX2,
PRKAR2B, PRR15L, PTGER3, RAB20, RAI2, RAMP1, RANBP1, RARRES1, RBBP4, REG1A, REG1B, REG3A, RGCC, RNPS1, RPL10, RPS4Y1, RTN1, SAMHD1, SCML1, SDC2, SELENBP1, SELENOP, SEMA3A, SEMA3C, SERPINA1,
SERPINA5, SERPINB6, SERPINE2, SERPINF1, SFRP1, SHC1, SIDT2, SLC16A1, SLC44A4, SLIT2, SORBS1, SPA17, SPARC, SPON2, SPRED2, SRPX, SRSF1, SSBP2, SSPN, STC1, SVEP1, SYBU, SYNM, SYT1, TBX3,
TFF3, TGFBI, TGFBR2, TGFBR3, TMC5, TMEM47, TMSB15A, TMT1A, TMX4, TNC, TOX3, TPM2, TRIB2, TSPAN7, TUBA1A, TUBB, TUBB2A, TWIST1, UBE2E3, VWF, WDTC1, WNT5A, XPO7, ZEB2, ZNF652
